Gene set: famprofazone-6029
Species: Homo sapiens
Database: Harmonizome dataset CMAP Signatures of Differentially Expressed Genes for Small Molecules
Set type: small molecule perturbation
Association: gene-small molecule associations by differential expression of gene following small molecule perturbation
Measurement: gene expression by microarray

Increased expression (98):
AKT3, AMPD1, ARHGEF17, BCL6, CACNA2D1, CAMKK2, CCDC28B, CD200, CD6, CDH6, CDK18, CES3, CHRNA6, CILP, CKMT2, CLEC4M, COL6A1, COL7A1, CPA4, CRTC1, DGCR8, DNAJC16, DPY19L1P1, DUSP13B, DYRK1A,
EMID1, EPHB2, EPS8L3, ETV7, FCN1, FER1L4, FHL3, FN1, FZD10, GABBR1, GABRA4, GPATCH4, GUCY1A2, GVINP1, GYPB, HES2, HEY2, HSD17B14, HTR3A, ICA1, ICOSLG, IDUA, INHBE, ITGA2B, ITPR1,
KLHL24, KLHL25, LEFTY2, LILRA6, LMF2, LOC729164, MAPRE3, MED25, MYOZ1, NOS1AP, NR1H4, NR4A3, OR10J1, PDE4DIP, PFKFB2, PIGQ, PIK3IP1, PNPLA3, PTGS1, PVR, RASA3, RASL11B, RBM17, RGS12, RNASE4,
RPL23AP32, RPS4Y1, RUNDC3A, SCAMP1, SETBP1, SFI1, SIRT5, SLC43A1, SLC49A3, SLC9A8, SLCO4C1, SNCAIP, SOCS7, SPP1, STAC, TACR2, TAPBP, TBC1D1, TNFAIP3, TNS1, VIM, XIAP, ZFP36L1

Decreased expression (97):
ADAP2, ADM, ALPK1, ARHGEF26, ARL15, B3GALT4, B3GNT3, BAGE, C1orf159, C5, CACNA1H, CAPN5, CD83, CDON, CEACAM4, CNKSR1, CNTFR, CRLF1, CSF1R, DGAT1, DNM3, DSPP, DYSF, EHMT1, ELSPBP1,
EPB41L5, ERN2, FAM131A, FANCE, FKBP10, FKBP5, FLT4, FRS2, GAN, GATA4, GNA13, GSTCD, H3C2, HPN, IL12RB1, INF2, INO80D, KCNN2, KIF13B, KIFC1, KREMEN2, KRI1, LHX1, LMBR1L, LMX1B,
LRP5L, MAP3K20, MPP2, MRPL2, MRPL44, NABP2, NDOR1, ONECUT2, PAFAH1B2, PCDHA5, PDGFRL, PHOX2A, PLCG2, PLEKHO2, PMCH, R3HCC1L, RASAL1, RASSF2, RCAN3, RNF19A, RPGRIP1L, SCGB2A2, SCN1B, SEMA4A, SGK1,
SLC16A10, SLC17A2, SLC8B1, SNAPC2, STRA6, TBL3, TGFB1I1, TH, TMC5, TRDMT1, TTLL1, USP27X, VAX2, VIPR1, VPS50, WDR25, WDR33, YARS2, ZBTB48, ZFHX4, ZNF37BP, ZNF428
